Organism: Homo sapiens
Source: Harmonizome dataset Tahoe Therapeutics Tahoe 100M Perturbation Atlas
Set type: drug perturbation
Association: gene-drug perturbation associations by differential expression of gene following drug perturbation
Measurement: gene expression by RNA-seq

Increased expression (100):
HSP90AA1, PDE4D, PDE10A, MATR3, PLCB1, KMT2C, VMP1, EEF2, SPTBN1, FLNB, WAC, RAB10, CSNK1A1, CRIM1, HNRNPC, PUM1, CDH11, RPL37A, ADGRG6, HSP90AB1, CD55, SGIP1, TNFAIP3, USP15, PHIP,
ANKRD17, RABGAP1L, OLA1, GAPVD1, CTNNA1, TPT1, BCLAF1, FNDC3B, ACTG1, RIN2, SLC7A11, FTH1, RBM39, HUWE1, RPL11, ENO1, ATXN1, NPM1, TCERG1, RAD21, PABPC1, RLF, AHNAK, PPP2R2A, ASH1L,
ARPC2, ASAP1, AKAP13, XPO1, SQSTM1, MTMR3, SRPK2, ESYT2, SET, DDIT4, ZFAND3, DSCAM, PDS5B, KIF1B, TTC3, ZZZ3, RPS6, TXNRD1, EIF2S2, ZSWIM6, EPS8, RPS23, NF1, FBXO11, PSME4,
MARCHF6, FOXO1, SMURF2, IMMP2L, SYNCRIP, GPC6, GOLGA4, IQGAP1, EMP1, AGFG1, HELZ, SMG1, ACSL3, PTGES3, RBM15, LOC112694756, SETD5, RAD23B, ZNF292, TBL1XR1, RAB7A, UGCG, DTNA, RORA, GNPDA1

Decreased expression (100):
- EGFR (epidermal growth factor receptor)
- GAPDH (glyceraldehyde-3-phosphate dehydrogenase)
- FTL (ferritin light chain)
- CXCL8 (C-X-C motif chemokine ligand 8)
- CD44 (CD44 molecule (IN blood group))
- MT2A (metallothionein 2A)
- ITGB1 (integrin subunit beta 1)
- MYO1E (myosin IE)
- PLOD2 (procollagen-lysine,2-oxoglutarate 5-dioxygenase 2)
- ELL2 (elongation factor for RNA polymerase II 2)
- RPS3 (ribosomal protein S3)
- LDHA (lactate dehydrogenase A)
- MYO6 (myosin VI)
- FN1 (fibronectin 1)
- HDAC9 (histone deacetylase 9)
- USP34 (ubiquitin specific peptidase 34)
- TPM4 (tropomyosin 4)
- NAMPT (nicotinamide phosphoribosyltransferase)
- LRRFIP1 (LRR binding FLII interacting protein 1)
- B2M (beta-2-microglobulin)
- RPLP1 (ribosomal protein lateral stalk subunit P1)
- ASCC3 (activating signal cointegrator 1 complex subunit 3)
- RPL31 (ribosomal protein L31)
- VIM (vimentin)
- SERPINE1 (serpin family E member 1)
- PKM (pyruvate kinase M1/2)
- VCL (vinculin)
- CCNI (cyclin I)
- ERO1A (endoplasmic reticulum oxidoreductase 1 alpha)
- TNRC6B (trinucleotide repeat containing adaptor 6B)
- YBX3 (Y-box binding protein 3)
- PDE8A (phosphodiesterase 8A)
- RPS8 (ribosomal protein S8)
- RPL23 (ribosomal protein L23)
- EIF1 (eukaryotic translation initiation factor 1)
- PIAS1 (protein inhibitor of activated STAT 1)
- SLC25A37 (solute carrier family 25 member 37)
- HLA-B (major histocompatibility complex, class I, B)
- EXT1 (exostosin glycosyltransferase 1)
- TRIO (trio Rho guanine nucleotide exchange factor)
- NIPBL (NIPBL cohesin loading factor)
- TMSB10 (thymosin beta 10)
- KTN1 (kinectin 1)
- ARRDC3 (arrestin domain containing 3)
- SBF2 (SET binding factor 2)
- WSB1 (WD repeat and SOCS box containing 1)
- SLTM (SAFB like transcription modulator)
- ARFGEF2 (ARF guanine nucleotide exchange factor 2)
- RPL19 (ribosomal protein L19)
- S100A9 (S100 calcium binding protein A9)
- HOOK2 (hook microtubule tethering protein 2)
- ERC2 (ELKS/RAB6-interacting/CAST family member 2)
- S100A10 (S100 calcium binding protein A10)
- GPRC5A (G protein-coupled receptor class C group 5 member A)
- MCL1 (MCL1 apoptosis regulator, BCL2 family member)
- PTK2 (protein tyrosine kinase 2)
- RTN4 (reticulon 4)
- FMNL2 (formin like 2)
- ANKRD12 (ankyrin repeat domain 12)
- RPLP2 (ribosomal protein lateral stalk subunit P2)
- MACF1 (microtubule actin crosslinking factor 1)
- PGK1 (phosphoglycerate kinase 1)
- NFAT5 (nuclear factor of activated T cells 5)
- RPL35A (ribosomal protein L35a)
- RPL26 (ribosomal protein L26)
- KANSL1 (KAT8 regulatory NSL complex subunit 1)
- PTP4A2 (protein tyrosine phosphatase 4A2)
- STC1 (stanniocalcin 1)
- POTEF (POTE ankyrin domain family member F)
- TPR (translocated promoter region, nuclear basket protein)
- RPL12 (ribosomal protein L12)
- EIF5B (eukaryotic translation initiation factor 5B)
- MAP4 (microtubule associated protein 4)
- RUNX1 (RUNX family transcription factor 1)
- FNDC3A (fibronectin type III domain containing 3A)
- RALGAPA2 (Ral GTPase activating protein catalytic subunit alpha 2)
- YWHAZ (tyrosine 3-monooxygenase/tryptophan 5-monooxygenase activation protein zeta)
- HDLBP (high density lipoprotein binding protein)
- MYOF (myoferlin)
- KDM6A (lysine demethylase 6A)
- TBC1D22A (TBC1 domain family member 22A)
- RPS12 (ribosomal protein S12)
- RABGEF1 (RAB guanine nucleotide exchange factor 1)
- CDK6 (cyclin dependent kinase 6)
- UBR5 (ubiquitin protein ligase E3 component n-recognin 5)
- MED13 (mediator complex subunit 13)
- ABL2 (ABL proto-oncogene 2, non-receptor tyrosine kinase)
- RPS19 (ribosomal protein S19)
- OGA (O-GlcNAcase)
- EIF4A1 (eukaryotic translation initiation factor 4A1)
- KMT2E (lysine methyltransferase 2E (inactive))
- RICTOR (RPTOR independent companion of MTOR complex 2)
- AKAP12 (A-kinase anchoring protein 12)
- SMAD3 (SMAD family member 3)
- EFNA5 (ephrin A5)
- NAP1L1 (nucleosome assembly protein 1 like 1)
- SPAG9 (sperm associated antigen 9)
- DST (dystonin)
- FAM13A (family with sequence similarity 13 member A)
- CNOT2 (CCR4-NOT transcription complex subunit 2)

Set: Niclosamide (olamine)_NCI-H596
Niclosamide (olamine) perturbation in NCI-H596 cell line (Tahoe Therapeutics)
